Organism: Homo sapiens
Source: Harmonizome dataset LINCS L1000 CMAP CRISPR Knockout Consensus Signatures
Set type: gene perturbation
Association: gene-gene associations by differential expression of gene A following perturbation of gene B
Measurement: gene expression by L1000 assay

Increased expression (250):
TLCD3A SIRT3 XIC IL32 CHP1 IFITM1 TCIM PAK1 CEACAM6 CXCL14 ARID4A HOPX PLBD1 PCNA NFKBIE NRN1 ADGRF5 STAP2 SFTPA2 SFTPB FGFR3 PRKCQ NLRP2 TBX2 CASP10
KCNJ15 PTGS2 LBH DYNLL1 ID1 AGR2 GJA1 CLIC5 DAPK1 RAD23B SMAGP LRP4 RGCC EPCAM MEX3D CEACAM5 RCN2 PGGHG NEDD9 SCNN1A INAVA PCSK6 ACSL5 SFTPD LEF1
GIMAP6 RASGRP1 WT1 CHST2 CLEC2B EGR2 MALL CLDN4 ITK TSPAN13 MPZL2 NFE2L3 CIT CACNA2D2 BEX3 S100A8 LMNB1 ESRP1 MXRA5 ARHGDIB KCNJ2 BMP2 LAMP3 DOCK9 SPON1
KAZN FCGR3B INPP4A PRKDC GALNT6 PTCH1 PMM2 MEF2C OLFM1 SFTPC AQP3 MICAL2 AMPD3 CHI3L1 MAPK13 BTBD3 MCOLN1 SKP2 RAPGEF5 ADAMDEC1 POSTN NELL1 DLD GALNT12 QPCT
DKK3 GIMAP4 S100A12 MGP SPINK5 RHOB PRR5L CEACAM1 ACAA2 CCL18 ERLIN2 KCNS3 SRPK1 BCL11B IMPA2 TRIM14 PLS3 PADI2 NDNF TRIM44 HPGD SEMA4D SCARB2 CLEC11A MGAM
MRPL23 WEE1 JPT1 CLEC7A GPA33 MARCKSL1 FCGR2A FABP5 GSTA4 RNASE1 POLR2L CEACAM7 CLCA1 IFNAR2 RRM1 TNC MMP9 S100A9 FLRT3 C5AR1 GCK CXCL10 RNF144A RASA4 RAB11FIP1
CTSS CFTR MMP12 RASSF2 SPAG16 SCEL SMYD2 TMEM230 CD247 COL4A2 TYMS SIK1 TRIM22 F2R WFDC1 RCAN2 IL2RB CTNNBIP1 AQP4 BBOX1 CD3D ZSCAN18 C1QA EFNB2 PUS7
GBP1 AP2A2 ID3 KLF4 TGFA GPR171 UCHL1 ADCY3 PDZD2 GDE1 GIMAP5 FJX1 SELENOW LDLRAP1 SPARCL1 FBXW7 KPNB1 ADM VPS28 FYB1 COL1A2 MAP2K4 SLPI TBXA2R PTPRN2
SCD5 NEO1 GZMA ASH2L BCL2A1 RPIA TFCP2 FZD5 DHCR24 PWWP3A SLC26A3 PLPP1 TRPM4 HMGCS1 LCP2 BHLHE41 ZAP70 STOM MCTP2 GABARAPL1 SPOCK2 CFI SCAMP1 VIPR1 SLC4A4
CD2 CD93 DLG1 CCNA2 SMPDL3B MTMR11 RIC8A PFN1 UNG FAR2 CCRL2 ARRB1 TM4SF1 PLPBP GZMK TGFBR2 RESF1 DNAJA3 SPRY1 LDB2 CXCL9 CYP4B1 CPB1 SIRPA RGS1

Decreased expression (250):
RPS4Y1, CLU, RB1, COQ8A, E2F2, BTG1, WASHC4, PLOD2, ADI1, KRT14, SPOCK1, CARMIL1, AMDHD2, SFRP1, ATP2B1, APOD, MXI1, CLGN, MT1G, F3, ITGB4, KYNU, AZGP1, PUF60, ALCAM,
EIF1AY, PCOLCE2, AKR1C2, AMIGO2, DNAJC6, PENK, DEPP1, HERPUD1, ANXA5, MT1HL1, SRPX, MT1X, ZBTB18, DDIT3, DDIT4, DEPTOR, LOX, VTN, PDGFRL, STC2, APOB, IRS1, PDZRN3, DDX3Y, SERPINA3,
ISG20, L1CAM, PPP1R3C, PPP3CA, DSE, KRT81, TIMP4, EEF1A2, ASS1, APOA1, RCBTB2, IGFBP1, ATF4, AMBP, SERPINB2, SNCA, SYNE3, PSCA, SOX9, SRC, PALLD, BEX1, MT1H, NKX3-1, AKR1C3,
SCGB1D2, ZNF91, CNOT4, GABRP, RYBP, DAAM1, GPX1, SH3BGRL, EHHADH, PERP, BLNK, PABPC3, DSP, APOC3, GARS1, ADGRG6, TPM2, TAX1BP1, TBL1X, APOM, DIO1, FOXD1, ANK2, TTR, REEP1,
TXNIP, PEG10, POLR2D, MAOB, COL11A1, CYP1B1, CFD, AKR1C1, DIPK1A, PLPP3, F12, CTBP2, SLC43A3, NUPR1, CTSF, RRAGC, PEG3, SCAND1, SLC39A14, ACVR2A, APOC2, CCNG2, CHAC1, MAP1LC3B, AOX1,
SLC2A1, TPD52L1, SERPINC1, SCRG1, PAX5, LHFPL2, OSR2, CSTA, COL14A1, AKT3, AHSG, MELK, CYB5R3, SGCE, COL4A5, FGB, LMOD1, TRIM29, CD79B, PFKM, CIAO3, KDM5D, H1-2, INA, MT1F,
GULP1, CTH, RAB29, SGF29, FAM13B, TMPRSS4, SLC2A5, INHBA, AP3S1, PRDX1, TM4SF4, SERPING1, PITX3, LAT2, SYNM, PRR4, COL10A1, TRIB3, COMP, TOM1L1, FERMT2, HNMT, IFT20, DCN, APOA2,
ING3, RRAGD, CDKN1A, TFF1, ATP6V0A4, APOH, APCS, PAPPA, HEATR1, GATA6, YPEL5, FCER2, HCRT, ITGAV, MBL2, GAS1, EFCAB11, COPA, MEIS2, UGT2B4, VNN1, BBX, KCTD3, PDLIM4, TSR3,
THSD7A, SERPINA5, TMEM158, ADAM12, VPREB3, FABP6, GMPR, IGFBP6, INSM1, STATH, CD58, CD79A, CLCN7, HSPA1A, PLG, DLK1, PHF1, PBX3, EMP3, ALDH1L1, DPYD, COG7, ZHX2, EEF1D, ZNF423,
CD9, USP11, CETN2, VLDLR, PDE10A, UGT2B28, TBC1D9, CCDC28A, EFR3A, ALDH4A1, HAGH, DNALI1, PTER, GBA1LP, ALDH1A2, AEBP1, ALAS2, PRB3, YBX3, PRB1, ARMCX1, PRKACB, LY86, IK, PNMA1

Set: FGA
fibrinogen alpha chain. The protein encoded by this gene is the alpha component of fibrinogen, a blood-borne glycoprotein comprised of three pairs of nonidentical polypeptide chains. Following vascular injury, fibrinogen is cleaved by thrombin to form fibrin which is the most abundant component of blood clots. In addition, various cleavage products of fibrinogen and fibrin regulate cell adhesion and spreading, display vasoconstrictor and chemotactic activities, and are mitogens for several cell types. Mutations in this gene lead to several disorders, including dysfibrinogenemia, hypofibrinogenemia, afibrinogenemia and renal amyloidosis. Alternative splicing results in two isoforms which vary in the carboxy-terminus. [provided by RefSeq, Jul 2008] (NCBI Entrez Gene Database, 2243)
Link: https://ncbi.nlm.nih.gov/gene/2243
